CRCGN017_MCF10A.WT.HP_24H:K14
Homo sapiens, Harmonizome dataset Carcinogenome Chemical Perturbation Carcinogenicity Signatures

acrylamide 33.43 um perturbation at 24 h in MCF10A.WT.HP (Carcinogenome)

Set type: small molecule perturbation
Association: gene-small molecule perturbation associations by differential expression of gene following small molecule perturbation
Measurement: gene expression by L1000 assay

Increased expression (23):
- MYLK (myosin light chain kinase)
- LAGE3 (L antigen family member 3)
- STIMATE (STIM activating enhancer)
- RRS1 (regulator of ribosome synthesis 1)
- SLC10A3 (solute carrier family 10 member 3)
- IDH3G (isocitrate dehydrogenase (NAD(+)) 3 non-catalytic subunit gamma)
- BZW2 (basic leucine zipper and W2 domains 2)
- PACSIN3 (protein kinase C and casein kinase substrate in neurons 3)
- DNAJB1 (DnaJ heat shock protein family (Hsp40) member B1)
- FAM3A (FAM3 metabolism regulating signaling molecule A)
- FAM50A (family with sequence similarity 50 member A)
- MYBL2 (MYB proto-oncogene like 2)
- VBP1 (VHL binding protein 1)
- FBXO7 (F-box protein 7)
- NAA10 (N-alpha-acetyltransferase 10, NatA catalytic subunit)
- AIFM1 (apoptosis inducing factor mitochondria associated 1)
- ATP6AP1 (ATPase H+ transporting accessory protein 1)
- SLC2A1 (solute carrier family 2 member 1)
- DKC1 (dyskerin pseudouridine synthase 1)
- CDKN1C (cyclin dependent kinase inhibitor 1C)
- BRCC3 (BRCA1/BRCA2-containing complex subunit 3)
- NONO (non-POU domain containing octamer binding)
- EMD (emerin)

Decreased expression (38):
- MSMO1 (methylsterol monooxygenase 1)
- DSG2 (desmoglein 2)
- CAB39 (calcium binding protein 39)
- HMGCS1 (3-hydroxy-3-methylglutaryl-CoA synthase 1)
- CRK (CRK proto-oncogene, adaptor protein)
- CD44 (CD44 molecule (IN blood group))
- SLC5A6 (solute carrier family 5 member 6)
- PHKA1 (phosphorylase kinase regulatory subunit alpha 1)
- KIF20A (kinesin family member 20A)
- HMG20B (high mobility group 20B)
- RPS5 (ribosomal protein S5)
- S100A8 (S100 calcium binding protein A8)
- HS2ST1 (heparan sulfate 2-O-sulfotransferase 1)
- PFN1 (profilin 1)
- MT2A (metallothionein 2A)
- CXCL6 (C-X-C motif chemokine ligand 6)
- TMEM267 (transmembrane protein 267)
- SCAND1 (SCAN domain containing 1)
- KIF3B (kinesin family member 3B)
- OGFOD1 (2-oxoglutarate and iron dependent oxygenase domain containing 1)
- FAM169A (family with sequence similarity 169 member A)
- FBXO3 (F-box protein 3)
- RBBP5 (RB binding protein 5, histone lysine methyltransferase complex subunit)
- ACAA1 (acetyl-CoA acyltransferase 1)
- CTNNB1 (catenin beta 1)
- LIPG (lipase G, endothelial type)
- CXCL1 (C-X-C motif chemokine ligand 1)
- NME6 (NME/NM23 nucleoside diphosphate kinase 6)
- PAIP1 (poly(A) binding protein interacting protein 1)
- CTNNA2 (catenin alpha 2)
- DROSHA (drosha ribonuclease III)
- ATG7 (autophagy related 7)
- CCL16 (C-C motif chemokine ligand 16)
- TTC33 (tetratricopeptide repeat domain 33)
- CYP3A4 (cytochrome P450 family 3 subfamily A member 4)
- LZTFL1 (leucine zipper transcription factor like 1)
- SLC1A3 (solute carrier family 1 member 3)
- PSRC1 (proline and serine rich coiled-coil 1)
